GSE70499_3_v_7_bmal1_mouse
Mus musculus (genes given as human orthologs), Harmonizome dataset RummaGEO Gene Perturbation Signatures

wt strain/background c57bl/6 /variation sex male age weeks weight gram cage number liver sample collection time vs ko strain/background c57bl/6 /variation bmal1 sex female age weeks weight gram cage number liver sample collection time (RummaGEO, )

Study: GSE70499
Link: https://rummageo.com/term-search?q=GSE70499
Set type: gene perturbation
Association: gene-gene perturbation associations by differential expression of genes across RNA-seq samples from NCBI GEO
Measurement: gene expression by RNA-seq

Increased expression (896):
AAGAB, AASDH, ABHD12, ABHD2, ABITRAM, ABTB2, ACAD8, ACAD9, ACOT6, ACSL5, ACSS3, ADAM11, ADK, AGPAT2, AGPAT3, AGPAT5, AGT, AGXT, AHCTF1, AHSA1, AHSG, AIG1, AKR1A1, AKR1B1, ALDH16A1,
ALDH9A1, ALG14, ALKBH7, AMT, ANKRD13B, ANKRD34B, ANKRD39, ANO10, ANP32B, ANTKMT, ANXA5, AP1B1, AP1M1, AP1S1, AP2S1, AP4S1, APMAP, APOA2, APOC3, APOF, APOH, APPL1, ARHGAP10, ARHGEF19, ARMC9,
ARPC1A, ARPP19, ASAP2, ASB2, ASB4, ASCC1, ASGR2, ASIC1, ASRGL1, ATF5, ATF7IP2, ATIC, ATP11A, ATP2B2, ATP5IF1, ATP6AP1, ATP6V0D2, ATP6V1B2, ATXN7L3B, AURKC, AVPR1A, AXIN2, B3GAT3, B4GAT1, BABAM2,
BANF1, BBLN, BCAP29, BCHE, BCS1L, BEX4, BHMT, BHMT2, BLCAP, BLOC1S5, BORCS8, BPHL, BRK1, BSG, BST2, BTBD3, BTD, BTF3, C11orf71, C15orf40, C18orf32, C3orf18, C3orf52, C3orf70, C5orf15,
C5orf63, C6orf118, C8G, C8orf33, CA2, CA5B, CAB39L, CALR, CALU, CARS2, CASP2, CBR1, CBS, CC2D1B, CCDC138, CCDC69, CCN4, CCND3, CCNF, CCNI, CCT3, CCT4, CCT5, CCT7, CD164,
CD36, CD81, CD9, CDC42, CDCP1, CDK6, CDKN1A, CDKN1C, CDKN2C, CDX4, CEP63, CEPT1, CERK, CFL1, CHIC1, CHKA, CHMP2B, CHMP4B, CIB2, CIBAR1, CIMIP3, CKS2, CLCF1, CLDN2, CLINT1,
CLPX, CLUH, CMPK2, CNBP, CNDP2, CNNM2, CNNM3, CNP, COA3, COG5, COL4A5, COLGALT1, COMMD7, COPS6, COPS7A, COPS9, COQ4, COQ8A, CORIN, COX14, COX7A2L, CP, CPQ, CREG1, CRIP2,
CRY1, CRYBB1, CRYZ, CS, CSNK1D, CSRP3, CSTB, CSTPP1, CTCFL, CTF1, CTSF, CTSL, CX3CR1, CYB5D2, CYB5R5, DAP3, DAPK1, DBNDD2, DCDC2, DCTD, DCTN5, DCTN6, DDAH1, DDC, DDIT4,
DDOST, DDRGK1, DEF8, DENND2B, DESI2, DHCR24, DHRS9, DIAPH1, DMGDH, DNAH1, DNAH11, DNAI3, DNAJA4, DNAJB2, DNAJC7, DNLZ, DNMT3B, DPF3, DPH6, DPP9, DPYS, DRAM2, DTX3L, DTX4, DUS2,
DUSP12, DYNLL2, DYNLRB1, DYNLT3, ECHDC3, ECHS1, ECT2, EDEM1, EEF1A1, EEF1B2, EEF1D, EEF1G, EEF2, EI24, EID1, EIF2S3, EIF3F, EIF3I, EIF3L, EIF5A, ELFN1, ELMO1, ELOVL5, ELP4, EMC10,
EMC3, ENDOD1, ENTPD6, ERGIC1, ERI3, ERP29, ETFRF1, EVC, EXOC4, EXOSC9, F12, FAAP20, FAH, FAM151B, FAM185A, FAM219B, FAM53B, FAM89A, FARSB, FAU, FBXO2, FBXO44, FEM1C, FGA, FGD1,
FHIT, FKBP14, FKBP1A, FKBP4, FKBP7, FKBP9, FKBPL, FMNL2, FPGS, FSAF1, FUCA1, FUT8, GALK2, GALNT10, GAS7, GASK1A, GATD3, GCKR, GCSH, GFER, GFOD1, GFOD2, GGA2, GGCT, GGH,
GIPC2, GLDC, GLI4, GLIPR2, GLRX2, GLRX3, GNPAT, GNPTAB, GOT1, GPC4, GPHRA, GPR135, GRAMD1B, GRAMD4, GRIK5, GRK5, GSTK1, GTF3C5, GYG1, GYPC, HABP2, HACL1, HACL2, HAO2, HAPLN4,
HAUS1, HEBP1, HEBP2, HECTD2, HEXA, HFE, HGD, HINT2, HMGN1, HNRNPC, HOMEZ, HOXB7, HPD, HR, HRK, HSBP1, HSD17B2, HSP90AB1, HSPBP1, HTATIP2, IER5, IFT57, IGF2BP2, IGSF11, ILDR2,
IMMP1L, INSIG2, IRAK4, ITGA6, ITGB1BP1, ITGB3, ITGB6, ITIH1, ITIH2, ITIH3, ITIH5, ITM2B, ITM2C, ITPK1, JADE2, JMJD8, JPT2, KBTBD3, KCNE2, KCNN1, KCTD2, KDELR1, KHDRBS3, KIF22, KLHL22,
KLHL26, KPNB1, KRAS, KYNU, L3HYPDH, LAMP2, LAMTOR1, LBP, LCMT2, LEAP2, LECT2, LEO1, LEPROTL1, LGALS3BP, LGALS9, LGALSL, LHPP, LHX4, LIMCH1, LINGO4, LIPA, LIPC, LIPT2-AS1, LITAF, LMO2,
LMO4, LONP1, LOXL4, LPL, LRP5, LRPAP1, LRTM1, LY6D, LY6E, LY6L, LYPLAL1, MAB21L4, MAD2L1, MAD2L2, MAEA, MAGEH1, MAGIX, MALRD1, MAN1B1, MAPKBP1, MAT1A, MBL2, MBOAT7, MCFD2, MCM4,
MCRIP1, MCRIP2, MDFIC2, MED12L, MED8, MEIS2, METAP1D, METTL15, METTL4, MGAT5, MGMT, MICAL2, MICOS10, MICU1, MIF4GD, MIMS2, MKRN1, MMD2, MMP19, MMP9, MND1, MOB3C, MOCOS, MORC4, MORF4L2,
MPPE1, MPPED2, MRAP, MREG, MRPL11, MRPL36, MRPL40, MRPL42, MRPL44, MRPL45, MRPL48, MRPL52, MRPL58, MRPS12, MRPS16, MRPS18A, MRPS7, MRRF, MSANTD1, MSMP, MSRA, MTAP, MTCH1, MTCH2, MTHFR,
MTHFSD, MTMR11, MTRFR, MVB12A, MVD, MYO1B, N4BP3, NABP2, NACA, NADK, NAGLU, NAXE, NBDY, NCALD, NCBP2, NCKAP5, NDC1, NDRG1, NDUFA7, NDUFAF5, NDUFAF7, NDUFS2, NDUFS5, NECTIN1, NEU2,
NEU3, NFE2, NHP2, NICN1, NIPSNAP1, NMT2, NOP10, NOSTRIN, NPAS2, NPM1, NPNT, NPTX1, NRG2, NSA2, NT5E, NT5M, NTPCR, NTRK2, NUBPL, NUCB1, NUDT6, NUP62, OAT, OLIG3, ORC6,
ORMDL3, OSBPL11, OSGEP, OXA1L, P2RX3, P2RY14, PAIP2B, PAQR9, PARP1, PARP11, PARP2, PARP9, PARVA, PATJ, PAXX, PBDC1, PCBD1, PCCB, PCSK5, PDE1A, PDE7B, PDGFC, PDK4, PDLIM1, PEBP1,
PEX39, PFDN1, PFDN5, PGAM1, PGLS, PGLYRP2, PGPEP1L, PHB1, PHOSPHO1, PI4K2A, PID1, PIGH, PIGR, PITRM1, PKHD1, PLA1A, PLA2G12B, PLEKHB2, PLG, PLPP1, PLS1, PLSCR2, PM20D1, PNKD, PNP,
PNRC1, POLD4, POMP, POMT1, PON1, PPARD, PPEF2, PPIL1, PPIL6, PPM1H, PPP1CA, PPP1R11, PPP1R3B, PRDX1, PRDX3, PRKACA, PRKAR1A, PRKCSH, PRLR, PROB1, PROSER2, PRPS1, PRSS50, PSAP, PSMD11,
PTDSS1, PTER, PTK6, PTPA, PTPN9, PTTG1IP, PUS7L, PXMP4, PYGL, PYGO1, PYM1, QSOX1, RAB1B, RAB21, RAD54B, RAD9A, RAD9B, RAP2B, RBMS2, RCBTB2, RDH10, RER1, RFNG, RFXANK, RHBDF2,
RHOA, RHPN1, RIPPLY1, RMND1, RND1, RND2, RNF121, RNF141, RNF144A, RNF149, RNFT2, ROBO1, RORC, RPA1, RPL13, RPL13A, RPL14, RPL17, RPL18, RPL18A, RPL19, RPL21, RPL22, RPL24, RPL26,
RPL27A, RPL28, RPL3, RPL30, RPL31, RPL32, RPL36, RPL36A, RPL38, RPL4, RPL41, RPL6, RPL7, RPL7A, RPL8, RPL9, RPLP0, RPLP1, RPLP2, RPN2, RPS10, RPS11, RPS14, RPS15, RPS16,
RPS17, RPS18, RPS19, RPS2, RPS20, RPS24, RPS26, RPS27A, RPS28, RPS3, RPS3A, RPS4X, RPS5, RPS6, RPS8, RPS9, RPSA, RSAD2, RTCB, RTN4, RTRAF, RWDD2B, S100A1, S100A10, S100A13,
SACK1H, SAE1, SAMD9L, SARAF, SCCPDH, SCLY, SCN4B, SCO2, SCOC, SCPEP1, SDC1, SDC2, SDHC, SDR42E1, SEPTIN11, SEPTIN2, SEPTIN9, SERF2, SERHL2, SERPINC1, SERPINF1, SESN3, SETBP1, SFTPD, SGCZ,
SGPL1, SGPP2, SGSM1, SGSM2, SH3PXD2A, SHROOM1, SIGMAR1, SIL1, SIRAL2, SIRT2, SKP1, SLC13A3, SLC16A1, SLC16A2, SLC17A1, SLC17A3, SLC17A4, SLC18A1, SLC1A4, SLC20A2, SLC22A15, SLC22A3, SLC25A15, SLC25A34, SLC39A8,
SLC43A3, SLC45A3, SLC4A4, SLC67A1, SMAGP, SMARCA4, SMARCD1, SMC2, SMIM19, SMO, SMPD2, SNRPA, SNRPD1, SNRPD2, SNTB1, SNUPN, SNX12, SNX3, SNX6, SNX8, SOX4, SPCS2, SPINK1, SPON2, SPRING1,
SRC, SRCIN1, SRGAP3, ST3GAL1, ST6GAL1, STAT1, STAU1, STK39, STOM, STRADA, STT3B, STX18, STX1B, STX7, SUB1, SUCLA2, SUCLG1, SUGCT, SUOX, SURF4, SYBU, SYCE3, SYNGAP1, SYTL5, TACR1,
TADA3, TAFA5, TARS1, TCEAL8, TCTA, TECPR2, TELO2, TENM1, TFCP2, TFCP2L1, THAP3, THOP1, THPO, THYN1, TIMCC, TIMELESS, TIMM13, TINAG, TJP3, TLCD3A, TM9SF4, TMBIM4, TMEM139, TMEM147, TMEM176A,
TMEM176B, TMEM218, TMEM250, TMEM39B, TMEM64, TMIE, TMPRSS2, TMPRSS6, TMX2, TOMM6, TOP1MT, TOR4A, TOX2, TP53BP1, TPRG1L, TRAPPC4, TRAPPC6A, TRIM2, TRIM37, TRIM44, TRIM45, TRIM68, TRIML1, TRMT9B, TRPM6,
TRPT1, TSC22D3, TSPAN14, TSPYL4, TSR2, TST, TTC21B, TTC38, TTK, TUBA8, TUBB2A, TUFM, TUSC3, TXN2, UBE2E2, UBE2L3, UBE2U, UBE2V2, UBQLN1, UBXN1, UBXN8, UCK1, UGT3A1, USP20, VLDLR,
VPS26C, VPS28, VPS36, VXN, WDR1, WDR41, WDR83OS, WDR91, WRAP73, YBX3, ZC3H12A, ZC4H2, ZCCHC17, ZCWPW1, ZDHHC13, ZDHHC21, ZFHX4, ZNF518B, ZNF532, ZNF839, ZWINT

Decreased expression (422):
GABBR2, JAK1, CDC42BPG, SRRM2, SMAD4, SUSD4, PRRX1, TTC39C, TPM2, STK38, FGFR1, OPTN, LIPG, CYP7B1, HSD11B1, MAP6, SLC17A5, DBP, ETV5, FECH, HELB, GABPA, GPC1, SIPA1L2, LRP4,
ITCH, LDAH, SLC2A5, IL1RAP, AZIN1, SLC41A1, TCTN3, SAA4, SCNN1A, CAPN8, PACSIN2, ELL2, YPEL3, MTOR, TDRD7, MCOLN1, VPREB3, SLC6A9, PLD6, HHIPL1, CPNE2, PKN2, UNC13B, ROGDI, TMC7,
PELI2, NR1D2, ARSA, GRM8, SLCO1B3, ZBTB42, ESCO2, SLC35F2, ATXN2, LTBR, DIO1, WHAMM, SLC2A2, COL6A6, YTHDC2, MTERF2, PRRC2B, LAMA3, S1PR5, SVOP, SYNE4, SYTL1, LCOR, NUDT12, RNF186,
P2RY2, COL27A1, ENHO, ADGRG2, FITM1, DNAJC13, SORD, EXTL1, GORASP1, PPP1R1B, EML5, RAB3C, PAQR7, STMP1, KALRN, PTGFR, SP9, C16orf46, ATP2C2, DGKQ, SPAG9, STYK1, PHLPP2, CHD7, RAB3D,
BAZ2A, USP9X, BDNF, EVA1A, KLHL21, FABP1, TBC1D30, CYS1, BRIP1, SLC6A8, AK4, ANK3, SLC12A7, FKBP11, HNRNPDL, TMEM258, ARIH2, RGS16, DNMT3A, RBP4, RERE, ATG2A, REEP5, PREX1, ACSF2,
RASSF4, ULK1, OR4P4, ATRNL1, PGAP1, HAPSTR1, HDC, KCP, DPY19L3, NHSL3, SH3D19, NLRP6, FBRSL1, ASAP3, TFF3, MMP15, BEND7, IER2, NAB2, CYP2U1, ABCC2, ADAMTS10, SEC31B, SYNE3, KIAA0930,
ARL5B, KCNK10, CES4A, NR2F2, BMP4, REC8, MCM10, BMF, ZNF710, SFT2D1, SSH2, XYLB, GALK1, CYB5R1, DEPTOR, JUNB, LUC7L2, FLRT2, P2RX4, TNS2, XKR9, CLMN, LRRC42, CADM4, FGFRL1,
MME, HOOK2, MGRN1, PI16, HSD17B11, RIOK3, CLIC5, SOX12, TBC1D10A, WFDC2, ALB, PANK3, CPSF4L, AK2, KDM5A, PERP, MN1, RNF19B, NPR2, ALAS2, KCNAB2, ZNRF1, SORBS1, TXNDC5, ATM,
ADRB3, DGKH, MYCN, BMP7, MIA2, RASSF3, VEGFA, MTM1, PHYH, CLN8, TCF20, CSPG5, SORT1, DMBT1, PCBP3, TOP2B, ZDHHC2, RMC1, HES6, PPARA, PITPNM2, EPB41L4B, WNK4, PLEKHG6, IL12RB1,
SLC39A5, ERLIN1, TNFRSF19, ALPL, NBEAL1, CLCN2, PI4K2B, MFF, NFIX, WIPI1, NTRK1, FGF1, EMP2, TMEFF2, PREX2, GCNT4, C4orf51, IREB2, YES1, SLC13A2, NOX4, SYNE2, SEL1L3, TRIB1, KLHDC7A,
PCDH11X, OSBPL5, CD276, TBC1D20, SMIM1, FHIP2A, NR3C2, MIA3, STAT6, PBRM1, CPED1, HUNK, CAMK2N1, UVRAG, NAB1, TOR1A, DNAJC12, DOCK5, MASP1, HSPB1, BCAR1, AGAP2, RAD21, SMIM22, USP24,
C8A, CA3, ACTN1, CYP46A1, SFMBT1, PEG10, PIM3, EFR3B, FOXK1, HAGH, INPP4A, SLC35D1, IL17RB, NR1D1, ATG16L2, CYP21A2, PKDREJ, MARVELD3, RPP40, C6, CALN1, TLR5, GOLM2, FBXO21, GNA12,
NSMCE4A, LRGUK, CHDH, RAP2A, LRP6, ZCCHC24, SOS2, TSPAN12, ERBIN, DACT1, ACBD5, CDH15, PLEKHA6, CRYGN, MPDZ, PDPR, DUSP3, HECTD3, KAT2B, CHUK, NBR1, PRSS8, ACSM5, C5orf34, SLC5A9,
CHPT1, RNF24, TMEM51, NUDT14, OTUD5, OPCML, TDO2, ABCB10, SLC25A40, SERPINE2, NR2C2, ANKRD16, TIMP3, GRINA, RTKN, BLVRB, FURIN, PRKD3, PROCA1, PPARG, TOM1L2, SLC25A33, NRP1, PARP4, PLA2G6,
CHD3, BRPF3, CPSF7, SLC17A2, AQP4, UTRN, PCSK4, IL15RA, TNNC1, RANBP3L, CCDC171, PRKG2, RNASE13, SALL2, VGF, BCL7A, RGS7BP, JADE1, ATP11C, TRIP4, MYH10, PAK1IP1, GNG12, CASK, IRX1,
ACOX1, SLC22A23, TIAM2, PLEKHG3, PRPF18, ADARB1, BHLHE41, N4BP2, TRPM7, COQ7, HERPUD1, EIF4EBP1, PEX11A, DENND1B, OPN3, GYS2, RUFY4, MAFF, RYK, OR52H1, GADD45A, GJB6, GNAT1, EPHA1, TNKS2,
BRI3, SYDE2, RPS13, NHERF1, XIAP, RCL1, CTDSPL2, EPHX2, NFX1, CEBPA, GPRIN3, SSPN, PNPLA1, BIRC2, FAABTP, IGF2R, ALDH1L2, MYO18A, AZIN2, RPS6KA1, ASNS, PLCXD1
